Organism: Homo sapiens
Source: Enrichr library LINCS L1000 CRISPR KO Consensus Sigs
Set type: genes differentially expressed after knockdown, knockout, mutation or overexpression of the named gene
Resource: https://maayanlab.cloud/sigcom-lincs/#/Download

Up-regulated or higher (245):
NPTX2, FADS3, MSMB, NUDT4, EVI2A, GALNT14, VNN1, LILRA2, VAMP8, ABHD6, DNAJC15, CHIC2, HEBP2, CCNG2, PPP1R3C, DCK, LEF1, PJA1, TCL1A, SH3BGR, SSX2IP, DERA, FST, CCK, VCAM1,
REPS2, HK2, GSTM3, PRNP, RRS1, PLCB1, PPP3CA, CACNA1A, RNASET2, FGF13, MRPL18, NNMT, ATP2B2, DNAJC7, STC2, KLF6, BEX4, KRT19, FN1, BANK1, RGS10, CSTA, GDF15, TRAF4, MFAP3L,
ZNF395, TNIP1, BLNK, ARHGDIB, PDE8B, SULT1C2, STEAP1, GLIPR1, CD320, DACH1, MXRA7, RBP4, SERPINB2, SCRG1, STX7, TSPAN1, ADGRG2, BAG3, ACYP2, NRN1, NTM, LYZ, PRKAR2B, ACAT2, F3,
TGIF1, PSMB9, PHLDA1, SOX9, PPP1R15A, RIN2, NDUFA7, COPS7A, TBX3, CREB3, IFT20, HSPB8, GPX1, TF, TKTL1, CRLF3, NUTF2, PDGFC, NME4, DSP, SH3GLB2, GUCY1A1, RIPOR2, IL6ST, SNAP25,
ARHGEF3, TBC1D9, SLC6A8, R3HDM4, LSR, IRF8, ADRB2, ANXA3, GPRC5C, RAI14, DDRGK1, PPM1H, SH3GL2, ARHGAP29, HMOX1, TYROBP, TFF1, SNX10, EIF2S3, GTF2H5, NEDD9, DUSP3, CAMK2N1, NMU, AGR2,
KRT13, SH3TC1, GRK2, TESC, NDUFA8, BHMT2, CBFA2T3, PRDX2, SRC, CST3, NDRG1, HSPA6, CLU, MTA1, PTGDS, PTGES, LTB, EPHA2, CASP2, CNPY3, LDOC1, NPTXR, PPBP, MID1, BEX1,
S100P, ODC1, NKX3-1, CHMP4A, ASNS, TSPAN12, PRKCB, ARMCX6, HACD1, DDA1, NAT1, ARG2, GPX7, NR3C1, GZMB, HPRT1, UGCG, TRIB3, TRAPPC3, PF4, SELL, CANT1, TGFBR2, SAT1, CAP2,
COCH, CKLF, CKB, SLC16A4, EEF1E1, PCNA, OSBPL10, CDK14, SPINT2, DDIT3, SERPINA1, FHL1, MAL, CAVIN2, PLAAT3, SEL1L3, NEFH, COL2A1, CX3CR1, KLK3, DENND2D, LYRM4, KCNJ16, MAP4K4, TMEM230,
SORBS1, TIMM17B, MNAT1, EPCAM, PRUNE2, HILPDA, TPD52L1, SAP18, FYB1, DHRS2, PTRH2, ARPC3, PFKP, SIK1, RETREG1, CPE, RHOB, LGALS3, LOXL2, DDX10, SLC38A1, MEF2C, ZYX, ATP5F1E, RNF14,
S100A10, CHST15, CRYAB, TSPAN13, CDC42SE1, TAP1, EIF5A, SLC14A1, ADIRF, TCTA, SLC7A5, ALDH5A1, DKK1, STK39, KRT18, CX3CL1, STK10, EZR, PSMF1, ATF3

Down-regulated or lower (244):
EMP2, EGR3, ADH1C, MMP12, NETO2, SMAD7, OLFM4, KRT16, TCF12, NTRK2, LPCAT4, EHF, CRISP3, SFTPB, DPYSL3, CHI3L1, MAPK6, TMEM255A, AKR1B10, LY6D, LMNA, UGT2B17, TFAP2C, LAMP3, ZMIZ1,
MAGEA6, PDHX, CLCA2, F13A1, CLDN8, SPRR1B, CALML5, TGFBR3, JCHAIN, SOCS1, CCP110, GRWD1, GAL, CFTR, CCL18, NES, ZC3H11A, REC8, IKBKE, SERPINB4, GLS, PON3, LYPD3, FABP4, HSD17B6,
FNDC3A, NIT1, METTL17, MYH11, MEIS1, S100A7, SLC6A2, LGALS4, TNFRSF17, S100A9, GPATCH8, WT1, LRP12, DLK1, ADAT1, CHP2, CCDC170, LY75, SOX11, GSTA4, CEACAM6, CHGB, DENND1B, HNRNPUL1, MAGEA3,
PMP22, A2M, CHD9, KRT1, LRIG1, EDN3, SPRR2B, DSG1, MAN1C1, SLC25A24, RET, SIGLEC1, AOX1, IL1R1, ADGRL2, ARL5A, TMEM231, PDGFRA, CDC20, PROM1, ISL1, GAS1, DNMBP, HNMT, SERPINB3,
SCGB1D2, CCL21, EREG, TMEM45A, SEC63, PPL, OXTR, PRSS12, MDFIC, RNASE1, ELANE, PLAGL1, PAPSS2, GOLGA8H, SFRP1, CD59, VWA8, COL3A1, CTSC, UGDH, GSE1, MARCO, C4BPA, KIF14, SPRR1A,
SRD5A1, LAPTM4B, CCL8, CHST1, CEACAM5, FABP5, GOLGA8A, FBXL12, FAR2, ISLR, TPPP3, PUF60, TUBB3, TM4SF1, TSPYL5, GABRP, C2CD5, PTPRZ1, RTN2, ANK2, MIA, RFTN1, CHRNA3, CRABP2, DSC1,
CCL22, PTCH1, RPS4Y1, CD209, ICMT, AQP8, MAOA, SLC35E2B, DST, IL7, CCL13, TXNDC9, IFITM2, NRIP1, MACF1, PCSK5, HPGD, NID1, REV3L, RAB38, APOD, SLAMF1, DPYD, DPP8, VDR,
IGFBP2, GUCA2A, G3BP1, RBPJ, CPM, NFASC, CXCL6, ANXA4, XPO7, MFHAS1, SPAG1, CFH, PLTP, PDGFRL, LGR4, SUN1, PRTN3, SP3, IRF4, TLE4, PBX3, ELF5, CDHR1, BCLAF1, POGZ,
NAV2, HSD11B1, REG3A, SPINK5, EMC2, PAXBP1, LITAF, SOAT1, EBI3, HSD17B2, CLPX, IFIH1, UBL3, TIA1, YTHDF1, SEL1L, PCGF2, MEIS2, FMO5, DAD1, DCN, NDNF, SFRP4, DAPK1, SLC39A14,
TUBA4B, CYP3A4, FCGBP, SGK1, CRABP1, TCF7L2, CXCL14, OXA1L, GCG, TFF3, RBP1, NUP133, NFATC3, TM4SF20, CLCA4, NT5E, SPINK1, CXCL12, RNF138

Gene list: FCRL1
